BRD-K88510285_B675700.cdx_HA1E_6.0_h_0.04_um
Homo sapiens, Harmonizome dataset LINCS L1000 CMAP Signatures of Differentially Expressed Genes for Small Molecules

Set type: small molecule perturbation
Association: gene-small molecule associations by differential expression of gene following small molecule perturbation
Measurement: gene expression by L1000 assay

Increased expression (103):
TRD, GATA3, CTH, KCTD5, JAG1, DNAJB4, DUSP2, SOD2, ORC1, SERPINH1, GRB7, DUSP1, SLC1A5, TM6SF1, HSPA6, RPL10, HES1, CXCL11, AKR1C2, EIF5, ASNS, CEBPB, PMAIP1, UGDH, SAT1,
CXCL8, ITM2A, GADD45B, AKR1C1, ME1, DDIT4, CXCL9, GCLC, MLLT11, HSPA8, THBD, ATF4, PELI1, TRIB3, FN1, MMP7, ADM, SLC38A1, GAL, SLC3A2, ATF3, BAG3, VWF, RTN1, RGS2,
SRGN, GCLM, DNAJB1, SLC7A11, 1060P11.3, IL1R2, MMP14, HSPH1, XIST, DDIT3, EDN1, VEGFA, NELL2, DNAJB9, MYC, KRT81, YARS1, STX1A, CXCL2, TSC22D3, MTHFD2, NPC1, SCGB2A1, HSP90AB1, OSER1,
GADD45A, MAP1LC3B, CHORDC1, GLUL, IER3, USP7, SLC1A4, HMOX1, ST13, KCTD12, WARS1, HK2, XBP1, ANXA1, CD55, STC2, USP14, ACBD3, CHI3L1, HSPA1A, GEM, KLHL21, IFRD1, ABHD4, RGCC,
HAPLN1, PPP1R15A, MAFB

Decreased expression (72):
- LOXL1 (lysyl oxidase like 1)
- C2CD5 (C2 calcium dependent domain containing 5)
- ATF5 (activating transcription factor 5)
- NFIB (nuclear factor I B)
- GINS1 (GINS complex subunit 1)
- FAM111A (FAM111 trypsin like peptidase A)
- CRISPLD2 (cysteine rich secretory protein LCCL domain containing 2)
- H2BC12L (H2B clustered histone 12 like)
- SPINK2 (serine peptidase inhibitor Kazal type 2)
- CDC25B (cell division cycle 25B)
- CCND1 (cyclin D1)
- EBP (EBP cholestenol delta-isomerase)
- AURKA (aurora kinase A)
- PI3 (peptidase inhibitor 3)
- ALDOB (aldolase, fructose-bisphosphate B)
- JADE2 (jade family PHD finger 2)
- DDB2 (damage specific DNA binding protein 2)
- IFITM2 (interferon induced transmembrane protein 2)
- PNMA2 (PNMA family member 2)
- KANK2 (KN motif and ankyrin repeat domains 2)
- FEN1 (flap structure-specific endonuclease 1)
- IFITM3 (interferon induced transmembrane protein 3)
- SPRR1A (small proline rich protein 1A)
- DAG1 (dystroglycan 1)
- TMEM106B (transmembrane protein 106B)
- VCAN (versican)
- TYRP1 (tyrosinase related protein 1)
- LAPTM4B (lysosomal protein transmembrane 4 beta)
- NREP (neuronal regeneration related protein)
- PEPD (peptidase D)
- IFIT1 (interferon induced protein with tetratricopeptide repeats 1)
- CAPN3 (calpain 3)
- ENPP4 (ectonucleotide pyrophosphatase/phosphodiesterase 4)
- HERC5 (HECT and RLD domain containing E3 ubiquitin protein ligase 5)
- PLK1 (polo like kinase 1)
- PCNA (proliferating cell nuclear antigen)
- ZBTB18 (zinc finger and BTB domain containing 18)
- DSP (desmoplakin)
- MAGEA3 (MAGE family member A3)
- MATN2 (matrilin 2)
- BIRC5 (baculoviral IAP repeat containing 5)
- ISG15 (ISG15 ubiquitin like modifier)
- GSPT2 (G1 to S phase transition 2)
- RHOBTB3 (Rho related BTB domain containing 3)
- IGFBP3 (insulin like growth factor binding protein 3)
- BTBD3 (BTB domain containing 3)
- ERBB2 (erb-b2 receptor tyrosine kinase 2)
- UBE2C (ubiquitin conjugating enzyme E2 C)
- MCM2 (minichromosome maintenance complex component 2)
- THY1 (Thy-1 cell surface antigen)
- CPA3 (carboxypeptidase A3)
- PXDN (peroxidasin)
- ADD3 (adducin 3)
- DDX3Y (DEAD-box helicase 3 Y-linked)
- GSTA4 (glutathione S-transferase alpha 4)
- H2BC12 (H2B clustered histone 12)
- ZCCHC24 (zinc finger CCHC-type containing 24)
- FUCA1 (alpha-L-fucosidase 1)
- MFAP5 (microfibril associated protein 5)
- ID2 (inhibitor of DNA binding 2)
- SFN (stratifin)
- CLIC3 (CLIC family member 3)
- MSH6 (mutS homolog 6)
- UGT2B28 (UDP glucuronosyltransferase family 2 member B28)
- DUSP22 (dual specificity phosphatase 22)
- CPS1 (carbamoyl-phosphate synthase 1)
- HPGD (15-hydroxyprostaglandin dehydrogenase)
- TNS3 (tensin 3)
- CETN3 (centrin 3)
- CEACAM5 (CEA cell adhesion molecule 5)
- B3GNT1
- EIF1AY (eukaryotic translation initiation factor 1A Y-linked)
